CPC014 HA1E 6H-ei-156-10.0
Homo sapiens, Enrichr library LINCS L1000 Chem Pert

Set type: genes differentially expressed after treatment with a drug or compound
Resource: https://clue.io/

Up-regulated or higher (125):
- ADCY9 (adenylate cyclase 9)
- AFF1 (ALF transcription elongation factor 1)
- AGER (advanced glycosylation end-product specific receptor)
- AHCYL2 (adenosylhomocysteinase like 2)
- ALG12 (ALG12 alpha-1,6-mannosyltransferase)
- APMAP (adipocyte plasma membrane associated protein)
- APOA1 (apolipoprotein A1)
- ARHGAP19 (Rho GTPase activating protein 19)
- ASMTL (acetylserotonin O-methyltransferase like)
- ATP6V0A1 (ATPase H+ transporting V0 subunit a1)
- BEX4 (brain expressed X-linked 4)
- BMAL1 (basic helix-loop-helix ARNT like 1)
- BRD3OS (BRD3 opposite strand)
- CBLL1 (Cbl proto-oncogene like 1)
- CCDC7 (coiled-coil domain containing 7)
- CCND2 (cyclin D2)
- CD164 (CD164 molecule)
- CDKL3 (cyclin dependent kinase like 3)
- COCH (cochlin)
- CXCL2 (C-X-C motif chemokine ligand 2)
- DEFB1 (defensin beta 1)
- DKFZP434A062 (uncharacterized LOC26102)
- DYNC1LI2 (dynein cytoplasmic 1 light intermediate chain 2)
- EDA (ectodysplasin A)
- FASTKD5 (FASTK mitochondrial RNA regulator 5)
- FBXO7 (F-box protein 7)
- FERMT2 (FERM domain containing kindlin 2)
- GNA15 (G protein subunit alpha 15)
- GPALPP1 (GPALPP motifs containing 1)
- GRK6 (G protein-coupled receptor kinase 6)
- HAB1
- HAVCR1 (hepatitis A virus cellular receptor 1)
- HNRNPA3 (heterogeneous nuclear ribonucleoprotein A3)
- HSPA13 (heat shock protein family A (Hsp70) member 13)
- HSPG2 (heparan sulfate proteoglycan 2)
- HUNK (hormonally up-regulated Neu-associated kinase)
- HUS1 (HUS1 checkpoint clamp component)
- IER3IP1 (immediate early response 3 interacting protein 1)
- IFNW1 (interferon omega 1)
- IGF2R (insulin like growth factor 2 receptor)
- IGFALS (insulin like growth factor binding protein acid labile subunit)
- IL16 (interleukin 16)
- INPP5B (inositol polyphosphate-5-phosphatase B)
- ITCH (itchy E3 ubiquitin protein ligase)
- JMJD7 (jumonji domain containing 7)
- KAT8 (lysine acetyltransferase 8)
- KCNA10 (potassium voltage-gated channel subfamily A member 10)
- KCNK7 (potassium two pore domain channel subfamily K member 7)
- KCNQ2 (potassium voltage-gated channel subfamily Q member 2)
- KCNS1 (potassium voltage-gated channel modifier subfamily S member 1)
- KIAA0894
- KIF18B (kinesin family member 18B)
- KIF22 (kinesin family member 22)
- LAMC3 (laminin subunit gamma 3)
- LAMP2 (lysosome associated membrane protein 2)
- LDOC1 (LDOC1 regulator of NFKB signaling)
- LGI2 (leucine rich repeat LGI family member 2)
- LGR4 (leucine rich repeat containing G protein-coupled receptor 4)
- LHCGR (luteinizing hormone/choriogonadotropin receptor)
- LOC145678
- LTBR (lymphotoxin beta receptor)
- MACO1 (macoilin 1)
- MAPRE3 (microtubule associated protein RP/EB family member 3)
- MSX1 (msh homeobox 1)
- NARS1 (asparaginyl-tRNA synthetase 1)
- NCAPD2 (non-SMC condensin I complex subunit D2)
- NEU2 (neuraminidase 2)
- NOS2 (nitric oxide synthase 2)
- NOTCH2 (notch receptor 2)
- NPAS2 (neuronal PAS domain protein 2)
- NPEPL1 (aminopeptidase like 1)
- NPM1 (nucleophosmin 1)
- NPTN (neuroplastin)
- NPY (neuropeptide Y)
- NQO2 (N-ribosyldihydronicotinamide:quinone dehydrogenase 2)
- NR0B1 (nuclear receptor subfamily 0 group B member 1)
- NR0B2 (nuclear receptor subfamily 0 group B member 2)
- NR3C1 (nuclear receptor subfamily 3 group C member 1)
- NR4A3 (nuclear receptor subfamily 4 group A member 3)
- NTRK2 (neurotrophic receptor tyrosine kinase 2)
- OPRM1 (opioid receptor mu 1)
- P2RY2 (purinergic receptor P2Y2)
- PATJ (PATJ crumbs cell polarity complex component)
- PHC1 (polyhomeotic homolog 1)
- PIGF (phosphatidylinositol glycan anchor biosynthesis class F)
- PKLR (pyruvate kinase L/R)
- PLEKHH3 (pleckstrin homology, MyTH4 and FERM domain containing H3)
- PLSCR2 (phospholipid scramblase 2)
- POU3F2 (POU class 3 homeobox 2)
- PPFIBP2 (PPFIB scaffold protein 2)
- PPIA (peptidylprolyl isomerase A)
- PPP1R14B (protein phosphatase 1 regulatory inhibitor subunit 14B)
- PRAMEF11 (PRAME family member 11)
- PRDM16 (PR/SET domain 16)
- PRDM5 (PR/SET domain 5)
- PRR14 (proline rich 14)
- PRR16 (proline rich 16)
- PTMA (prothymosin alpha)
- PTPRC (protein tyrosine phosphatase receptor type C)
- REEP4 (receptor accessory protein 4)
- RETSAT (retinol saturase)
- RIMS2 (regulating synaptic membrane exocytosis 2)
- RPA1 (replication protein A1)
- RREB1 (ras responsive element binding protein 1)
- SEC63 (SEC63 protein translocation regulator)
- SERPINB13 (serpin family B member 13)
- SLC25A4 (solute carrier family 25 member 4)
- SLC29A1 (solute carrier family 29 member 1 (Augustine blood group))
- SRCAP (Snf2 related CREBBP activator protein)
- SULT1E1 (sulfotransferase family 1E member 1)
- SYNRG (synergin gamma)
- SYTL2 (synaptotagmin like 2)
- TANK (TRAF family member associated NFKB activator)
- TBC1D1 (TBC1 domain family member 1)
- TCF12 (transcription factor 12)
- TCP10L (t-complex 10 like)
- TCP11L1 (t-complex 11 like 1)
- TGM2 (transglutaminase 2)
- TM9SF1 (transmembrane 9 superfamily member 1)
- TNFAIP8 (TNF alpha induced protein 8)
- USP15 (ubiquitin specific peptidase 15)
- WDR59 (WD repeat domain 59)
- WFDC8 (WAP four-disulfide core domain 8)
- XK (X-linked Kx blood group antigen, Kell and VPS13A binding protein)
- YRDC (yrdC N6-threonylcarbamoyltransferase domain containing)

Down-regulated or lower (141):
- A1CF (APOBEC1 complementation factor)
- ABCF1 (ATP binding cassette subfamily F member 1)
- ACYP2 (acylphosphatase 2)
- ADAMTS2 (ADAM metallopeptidase with thrombospondin type 1 motif 2)
- ADAP2 (ArfGAP with dual PH domains 2)
- ADCY2 (adenylate cyclase 2)
- ADH7 (alcohol dehydrogenase 7 (class IV), mu or sigma polypeptide)
- AICDA (activation induced cytidine deaminase)
- AKAP1 (A-kinase anchoring protein 1)
- AMDHD2 (amidohydrolase domain containing 2)
- ANKRD55 (ankyrin repeat domain 55)
- APBB2 (amyloid beta precursor protein binding family B member 2)
- APEH (acylaminoacyl-peptide hydrolase)
- APOC2 (apolipoprotein C2)
- APPBP2 (amyloid beta precursor protein binding protein 2)
- ARHGAP25 (Rho GTPase activating protein 25)
- ARHGAP35 (Rho GTPase activating protein 35)
- ARHGAP44 (Rho GTPase activating protein 44)
- ARID3B (AT-rich interaction domain 3B)
- ARID5B (AT-rich interaction domain 5B)
- ARIH2 (ariadne RBR E3 ubiquitin protein ligase 2)
- ARL4C (ARF like GTPase 4C)
- ARRB2 (arrestin beta 2)
- ASGR2 (asialoglycoprotein receptor 2)
- ASMT (acetylserotonin O-methyltransferase)
- ATP4A (ATPase H+/K+ transporting subunit alpha)
- ATXN7L1 (ataxin 7 like 1)
- AXIN1 (axin 1)
- B3GALT1 (beta-1,3-galactosyltransferase 1)
- BABAM2 (BRISC and BRCA1 A complex member 2)
- BMP7 (bone morphogenetic protein 7)
- BTC (betacellulin)
- BTG3 (BTG anti-proliferation factor 3)
- C11orf71 (chromosome 11 open reading frame 71)
- C2 (complement C2)
- CACNB1 (calcium voltage-gated channel auxiliary subunit beta 1)
- CALM1 (calmodulin 1)
- CAMK1G (calcium/calmodulin dependent protein kinase IG)
- CARMIL1 (capping protein regulator and myosin 1 linker 1)
- CASP3 (caspase 3)
- CASP6 (caspase 6)
- CBFB (core-binding factor subunit beta)
- CBL (Cbl proto-oncogene)
- CCHCR1 (coiled-coil alpha-helical rod protein 1)
- CCN2 (cellular communication network factor 2)
- CD59 (CD59 molecule (CD59 blood group))
- CD84 (CD84 molecule)
- CD86 (CD86 molecule)
- CDH15 (cadherin 15)
- CDHR1 (cadherin related family member 1)
- CEACAM5 (CEA cell adhesion molecule 5)
- CEP83 (centrosomal protein 83)
- CEP85 (centrosomal protein 85)
- CHI3L1 (chitinase 3 like 1)
- CHMP6 (charged multivesicular body protein 6)
- COL8A1 (collagen type VIII alpha 1 chain)
- COPS3 (COP9 signalosome subunit 3)
- COPS7A (COP9 signalosome subunit 7A)
- CREB1 (cAMP responsive element binding protein 1)
- CREB3L1 (cAMP responsive element binding protein 3 like 1)
- CSH1 (chorionic somatomammotropin hormone 1)
- CTTN (cortactin)
- CYLD (CYLD lysine 63 deubiquitinase)
- CYP2A7 (cytochrome P450 family 2 subfamily A member 7)
- DAXX (death domain associated protein)
- DDIT4 (DNA damage inducible transcript 4)
- DDR1 (discoidin domain receptor tyrosine kinase 1)
- DEPDC5 (DEP domain containing 5, GATOR1 subcomplex subunit)
- DGKZ (diacylglycerol kinase zeta)
- DHRS12 (dehydrogenase/reductase 12)
- DHRS2 (dehydrogenase/reductase 2)
- DHRS9 (dehydrogenase/reductase 9)
- DNAL4 (dynein axonemal light chain 4)
- DPYD (dihydropyrimidine dehydrogenase)
- DSCR4 (Down syndrome critical region 4)
- DVL3 (dishevelled segment polarity protein 3)
- DYNC1LI1 (dynein cytoplasmic 1 light intermediate chain 1)
- EED (embryonic ectoderm development)
- EEF1D (eukaryotic translation elongation factor 1 delta)
- EGR1 (early growth response 1)
- EIF4A1 (eukaryotic translation initiation factor 4A1)
- ELF5 (E74 like ETS transcription factor 5)
- EML3 (EMAP like 3)
- ERLIN1 (ER lipid raft associated 1)
- ESRRA (estrogen related receptor alpha)
- ESS2 (ess-2 spliceosome associated protein)
- EZH1 (enhancer of zeste 1 polycomb repressive complex 2 subunit)
- FBN1 (fibrillin 1)
- FERMT2 (FERM domain containing kindlin 2)
- FKBP4 (FKBP prolyl isomerase 4)
- FLOT1 (flotillin 1)
- FPGS (folylpolyglutamate synthase)
- FXR1 (FMR1 autosomal homolog 1)
- GATA3 (GATA binding protein 3)
- GFER (growth factor, augmenter of liver regeneration)
- GNPDA1 (glucosamine-6-phosphate deaminase 1)
- GP2 (glycoprotein 2)
- GRB10 (growth factor receptor bound protein 10)
- GRIN2C (glutamate ionotropic receptor NMDA type subunit 2C)
- HADHB (hydroxyacyl-CoA dehydrogenase trifunctional multienzyme complex subunit beta)
- HAGH (hydroxyacylglutathione hydrolase)
- HCG4 (HLA complex group 4)
- HEBP1 (heme binding protein 1)
- HEG1 (heart development protein with EGF like domains 1)
- HHEX (hematopoietically expressed homeobox)
- HIKESHI (heat shock protein nuclear import factor hikeshi)
- HLTF (helicase like transcription factor)
- HROB (homologous recombination factor with OB-fold)
- ICAM1 (intercellular adhesion molecule 1)
- IGL (immunoglobulin lambda locus)
- ILK (integrin linked kinase)
- JADE2 (jade family PHD finger 2)
- JMJD6 (jumonji domain containing 6, arginine demethylase and lysine hydroxylase)
- KLHL21 (kelch like family member 21)
- LSM14A (LSM14A mRNA processing body assembly factor)
- LYRM1 (LYR motif containing 1)
- MAPKAPK5-AS1 (MAPKAPK5 antisense RNA 1)
- MELK (maternal embryonic leucine zipper kinase)
- NOSIP (nitric oxide synthase interacting protein)
- NUP93 (nucleoporin 93)
- OXA1L (OXA1L mitochondrial inner membrane insertase)
- PAX8 (paired box 8)
- PRCP (prolylcarboxypeptidase)
- PRKAR1B (protein kinase cAMP-dependent type I regulatory subunit beta)
- PSMC6 (proteasome 26S subunit, ATPase 6)
- PTGS1 (prostaglandin-endoperoxide synthase 1)
- PTK2B (protein tyrosine kinase 2 beta)
- PVRIG (PVR related immunoglobulin domain containing)
- REX1BD (required for excision 1-B domain containing)
- RHOV (ras homolog family member V)
- RTN2 (reticulon 2)
- SDHB (succinate dehydrogenase complex iron sulfur subunit B)
- SH3BP5 (SH3 domain binding protein 5)
- SLC25A14 (solute carrier family 25 member 14)
- SMNDC1 (survival motor neuron domain containing 1)
- SORBS3 (sorbin and SH3 domain containing 3)
- STAT5B (signal transducer and activator of transcription 5B)
- TERT (telomerase reverse transcriptase)
- TMCO1 (transmembrane and coiled-coil domains 1)
- YJU2 (YJU2 splicing factor homolog)
- ZNF586 (zinc finger protein 586)
